# CPC006 RMUGS 6H-bi 2536-10.0

Organism: Homo sapiens
Source: Enrichr library LINCS L1000 Chem Pert
Set type: genes differentially expressed after treatment with a drug or compound
Resource: https://clue.io/

Up-regulated or higher (175):
AAMDC AASS ABCF2 ABI2 ABR ACAA2 ACTL8 ADAMTS7 AHCYL2 ALAD ALAS1 ALDH9A1 ALDOA ALG12 ALOX5AP AMDHD2 ANGEL2 ANKRA2 ANXA11 APOE APPBP2 AQP1 ARHGAP19 ARHGAP28 ARIH1
ATF4 ATP6V0A2 ATXN2L AURKA BAIAP2 BAP1 BAX BBIP1 BBX BCL7C BFSP2 BSPRY C1orf116 C2CD2L C2orf68 C2orf72 C6orf62 CA12 CA5BP1 CACNA1D CALD1 CAMK2B CAPN9 CBFA2T2 CCDC144A
CCDC91 CCKBR CCL8 CCND2 CDC14B CDC16 CDC45 CDK18 CDS2 CELSR3 CEP85 CEP97 CHRDL1 CIZ1 CLEC1B CLEC4A CLTA CNOT8 COCH COL18A1 COL1A1 COLEC12 COPZ1 CORO1A CPNE6
CRAT CRISP1 CTSE CXCR3 CYLD CYP2E1 DBH DCLK1 DDB2 DDX52 DHRS12 DNAAF2 DNAH3 DNAJC22 DPT DUSP1 DYRK1A DYRK2 EEA1 EEF1D EI24 EIF1AX EIF2B3 ELF5 EPOR
FAM174C FBXL6 FBXO24 FXYD5 GNAI3 GOLGB1 GSTK1 GSTT4 GZMK H2BC4 HSPA13 HSPH1 ICAM3 IDH3A IGFBP1 IGHM IL16 INKA2 ITPR1 JMJD7 KAT7 KCNK1 KCNK7 KCNQ1 KNL1
MAP3K4 NALF2 NAXD NFIB NFKBIA NOTCH1 NR0B1 NR0B2 NREP NRF1 NRSN2 ODR4 OLFML1 P2RY14 P2RY2 P4HA2 P4HTM PAGR1 PHGDH PIGF PLS1 PNP POU3F2 PRDX3 PRKCI
PRY RAD50 RASL12 RBCK1 RETREG2 SLC1A1 SLC35F6 SNAP25 SORBS3 SPP1 SZRD1 TAF1A TALDO1 TANC2 TLCD3A TM9SF3 TMEM230 TMEM97 UBE2C UBQLN2 ZNF586 ZNF821 ZNF83 ZNF862 ZNF91

Down-regulated or lower (56):
GNPDA1, CASP1, AGPAT1, GALE, PAK6, GATA3, CRB1, RABGAP1, DDT, PTPRK, WDR26, CISD1, CDK9, CEP43, JADE2, TOX4, FZR1, DMAC2L, PLA2G4A, CDKN1A, FN1, TSKU, FTSJ1, NR3C1, NRL,
KLRC3, LMO4, DNAH17, CLK4, IGF2R, DNAJC4, IDUA, PVR, SMYD3, TIMM9, DOCK6, PVALB, BMP4, CCDC88A, BECN1, KAT8, ITSN1, CTTN, TPI1, GUF1, IMPDH1, ERAP2, APOBEC3G, JMJD6, TNFRSF21,
ATG9A, ADK, CUL9, TBC1D1, CDT1, MST1R
